# PICALM

Organism: Homo sapiens
Source: Harmonizome dataset LINCS L1000 CMAP CRISPR Knockout Consensus Signatures
Set type: gene perturbation
Association: gene-gene associations by differential expression of gene A following perturbation of gene B
Measurement: gene expression by L1000 assay

phosphatidylinositol binding clathrin assembly protein. This gene encodes a clathrin assembly protein, which recruits clathrin and adaptor protein complex 2 (AP2) to cell membranes at sites of coated-pit formation and clathrin-vesicle assembly. The protein may be required to determine the amount of membrane to be recycled, possibly by regulating the size of the clathrin cage. The protein is involved in AP2-dependent clathrin-mediated endocytosis at the neuromuscular junction. A chromosomal translocation t(10;11)(p13;q14) leading to the fusion of this gene and the MLLT10 gene is found in acute lymphoblastic leukemia, acute myeloid leukemia and malignant lymphomas. The polymorphisms of this gene are associated with the risk of Alzheimer disease. Multiple alternatively spliced transcript variants encoding different isoforms have been found for this gene. [provided by RefSeq, May 2011] (NCBI Entrez Gene Database, 8301)

Increased expression (250):
IGFBP2, XIC, WT1, LAMP3, LYPD1, HSPA2, SLC7A11, ABHD4, TSC22D1, ATF3, ITM2C, CLIP2, G0S2, SLC39A8, CSTA, GSTP1, MGLL, POLDIP2, EMX2, NFKBIE, CYP1B1, TPM4, TSPYL5, TCEAL9, CXCL1,
TNFAIP3, IL7R, LGALS1, DEFB1, SPRY4, SPRED2, SERPINE2, CLDN10, TUBB2A, SRC, ERBB4, P3H2, TRIB2, MNAT1, SPRY2, CXCL8, TNNT1, LBH, RFC2, FSCN1, TFPI2, CCN2, NAT1, BCAT2, TRIP6,
CKM, RGCC, IL15, H2BC5, ALDH3A1, PAPSS2, FXYD2, TXNDC9, KLHL24, UCHL1, FJX1, PFKM, EAF2, STK10, GPR137B, SRGN, PPP1R15A, LCN2, TARP, GADD45A, CSRP1, DUSP5, TBC1D8, BCL3, H2AC6,
DDIT3, TUBA4A, LAT2, H2BC12, CRYM, MDK, CDC42EP3, FLNA, NRIP3, VWF, TGM2, RHCG, CXCL5, STK17A, LAMP5, WFDC2, CYTIP, SNAPC1, TTN, DNAJB9, KRT14, SNCA, NPEPL1, FBN2, BIRC3,
NT5E, ATP2B1, KLF10, CXCL2, PPP1R3C, H1-2, GPRC5B, PLAT, ZYX, AKAP8L, PCK2, BAMBI, BTG1, ADAMTS1, CST1, GADD45B, CD81, SPON2, RUNX3, SMURF2, POMZP3, WLS, ALCAM, IFRD1, HSPA4L,
SEMA5A, MMP10, COQ8A, GDF15, ORC4, PODXL, RRAGD, IGFBP4, GYPC, NPTX2, ENG, SULT1C2, PIEZO1, RELB, TEX10, MYCN, RASGRP1, EMP3, TBC1D31, GALC, SLC7A5, VEGFA, YPEL5, PDZD2, ACTN1,
DOCK4, NAV3, MAP4K4, LST1, KLK11, ARHGAP29, PLD3, MMP7, NXT2, BASP1, RNASE1, BUD31, TGFB1, SLC48A1, ICAM2, TSPAN12, SERINC5, HMOX1, TBX2, LMO2, GARS1, CAPG, IL1A, DPEP1, SERPINB2,
RCAN1, PMAIP1, CPT1A, SLC3A2, RAB9A, ACTA1, NOSIP, SORBS3, TCAP, QPCT, NEU1, NANS, KLK10, SPON1, PPBP, SLC22A4, FOS, ACSM3, KLK8, OXTR, ATP6V1D, MSMB, PLA1A, NPAS2, PLEK,
LIMS1, HSPB1, LRPAP1, UPP1, PIK3CA, PF4, MB, MARK4, HTATIP2, H2AC25, IL1B, HERC5, PTP4A3, GPRC5C, MALT1, SPRR3, OSER1, NECTIN2, PRPF4, IDI1, BRD4, MOAP1, ETV4, CPB1, TNNC1,
RND1, BCAT1, CD52, CLU, NKX3-1, YARS1, CDK7, KDM6A, MAGEB2, GEM, CTH, ZNF394, EHD1, SLC7A8, NUSAP1, FXR1, PROM1, UBXN6, SH2B3, NEFH, NR0B1, PDZK1IP1, TUBA1A, FLRT3, SH3BGR

Decreased expression (248):
RPS4Y1 GNAS PRDX2 MAGEA3 IKBKE PCNA POSTN LMO3 MXRA5 LUM HSD17B2 SERPINF1 TFF1 OLFM4 TFF3 SERPINA1 CXCL14 GOLGA8A F3 ASPN MAF CXADR NEAT1 SELENOP LGALS3BP
ENPP1 TCN1 C3 PDIA3 FXYD3 CXCL12 ADI1 CDH1 SELENBP1 KDM5D ACTG2 FABP7 CEACAM6 SCGB2A2 SORD MAB21L2 FMO2 RUFY3 ATP6V0E2 TMT1A DDX17 AFP APOB TMEM230 CD36
IGFBP5 SRSF1 GBP2 GPX2 S100A4 MGST3 UBE2E3 DCLK1 COL11A1 AHSG S100P LOXL1 HEBP2 SOX11 RAB25 RETSAT ZNF589 CCL8 SLC6A14 RNF128 FBLN1 NRN1 NPTX1 COL15A1 HK2
AKAP1 ITIH2 ALB CP FCGBP ZBTB35 PDZRN3 CXCL9 CSAD APOH MFAP5 PMEL SPTSSA DCT CD302 TYRP1 TFDP1 PKIA TENT5A SETD6 CA9 ACKR3 FGL2 GPI SPARC
KRT19 RPL10 MFAP4 DNAJA3 PRMT2 NELL2 TMEM47 PPA1 P2RY14 A2M KIF1B TRAPPC3 EPB41L4B MAGEA12 AKR1B10 RAB22A ENO2 GTF2I IRAK3 COLEC12 PAX6 PRSS21 CD164 ASPH GSTT1
POLR2D STX16 MTARC1 BACE2 RIMS3 EPCAM CDKN1B AKR7A2 GBP1 MED1 CCP110 PDE8B C1S MAPK13 PCP4 ITM2A TIA1 RUNX1T1 ALDH3A2 PNISR SCD5 SEC23A SCAMP1 DUT SNX5
CXCL10 SNX7 XPO7 EPAS1 PEBP1 PDCD6 MS4A6A EHBP1 F5 ISOC1 PLEKHB1 GREM1 SNX1 DERA MAB21L1 CRABP1 RBPMS TNC GIMAP4 DMD TYMS CBX1 GTF2H2B PAK1 ELP1
VSIG4 FABP1 EIF1AY PHACTR2 TSHR THBS2 SLIT2 PRSS3 RUSC1 RPS8 DUOX2 SRPX UGT2B17 C1RL CX3CR1 ADH1B NETO2 CCT5 CTSE ANXA6 BTBD3 PMP22 MYH11 SRSF5 CHEK2
HOOK2 RIOX2 ABCD3 SRSF7 DKFZP586I1420 NANOG LYZ MGP AMIGO2 CTSK ORM1 USP9Y VSNL1 PLCB4 CLEC7A TOX3 P2RY13 ANGPT1 PER3 GDE1 SLC16A1 GDPD3 PPARG HNRNPR JPT2
SCGB1D2 FGA ERAP2 S100B ARPC5 CALR LRRC15 GSN COL10A1 KRT15 POP5 ACTA2 UNG CCR5 SERPINB5 ATP8A1 TENT4A FRZB CROCCP2 COL1A2 DUSP22 ME2 IGF2BP3

Link: https://ncbi.nlm.nih.gov/gene/8301
